# BRD-A22713669_BVT 948_A549_24.0_h_10.0_um

Organism: Homo sapiens
Source: Harmonizome dataset LINCS L1000 CMAP Signatures of Differentially Expressed Genes for Small Molecules
Set type: small molecule perturbation
Association: gene-small molecule associations by differential expression of gene following small molecule perturbation
Measurement: gene expression by L1000 assay

Increased expression (37):
1060P11.3, ARNT2, ASNS, ASS1, CD40, CDC50B, CEBPG, CELF2, CFH, CLDN3, COX7A1, CXCL11, DCLK1, DPP4, GSTM3, IFRD1, IFT57, INPP1, KLF4, MAFF, MECOM, PCK2, PDE4DIP, PHGDH, PLN,
PPFIBP2, PSMB8, SOCS1, SULF1, TIPARP, TPD52L1, TRIM2, TSC22D3, VNN1, WARS1, ZFP36L2, ZMYM2

Decreased expression (24):
KRT17 PLAU AKR1C1 CAV1 NPR3 KRT6B CX3CR1 GAL AQP3 CD24 KRT5 S100A8 DNAJC6 PLK1 LOXL2 PGAM1 ELK3 SCD KRT14 S100A9 VCAN MARCKS HES1 COL1A1
